Gene set: Repurposes Suppress Nfκb Triple GSE155685 2
Species: Homo sapiens
Database: Enrichr library RNAseq Automatic GEO Signatures Human
Study: GSE155685
Set type: genes differentially expressed between conditions of a GEO RNA-seq study

Up-regulated or higher (250):
AC005943.2 AC012314.1 AC012314.2 AC012314.3 AC012314.4 AC012314.5 AC012314.6 ACADS ADORA2A ADSL AHCY AKR1B1 AP2S1 APEH APOBEC3C ARHGAP45 ARL2 ARPC4 ATF4 ATRAID BBC3 BID BTG1 C19orf48P C1QBP
C1QTNF1 C3 C8orf82 CARS1 CCDC85B CD74 CDK4 CEBPB CEBPD CH507-9B2.1 CHAC1 CHCHD2 COLGALT1 COMTD1 COTL1 COX5A COX5B COXFA4L3 CSAG1 CSF1 CSF2 CSF3 CTNNBIP1 CTU1 CXCL3
CYBA CYC1 DCPS DDIT4 DDX49 DDX56 DHRS3 DHX37 DMBT1 DUSP5 ECE1 ECHS1 EEF1A2 EEF1G EFHD2 EFNA1 EHD1 EIF3C EIF3F EIF4A1 EIF4EBP1 ELF3 FADS2 FBL FBXO2
FBXO32 FIBP FMNL1 GAPDH GCHFR GET3 GPRC5B GPRC5C GPX4 GSS GSTK1 GYPC HAX1 HBEGF HDGF HPCAL1 HSD17B10 ICAM1 ICOSLG IFRD2 IKBKE IL1B IL6 IMPDH2 INAVA
IPO4 IRAK2 IRF1 ITPA KRT18 KRT80 LAMTOR1 LFNG LPCAT3 LTB LY6E MAF1 MAGEA12 MAGEA2 MAGEA3 MAGEA6 MAGEB2 MCM2 MDH2 MGAT4B MMP24OS MRPL11 MRPL24 MRPL37 MRPL38
MRPL41 MRPL58 MRPS2 MRTO4 MYEOV NAXE NDUFB10 NFKBIA NFKBIE NHP2 NIBAN2 NINJ1 NIPSNAP1 NLE1 NLRP2 NME1 NPM3 NUAK2 PCDHGC3 PCIF1 PCSK6 PCSK9 PDE4B PDGFB PDLIM7
PFN1 PGAM5 PGF PHB2 PHC2 PHGDH PHPT1 PIM3 PKM PKP3 PLAU PLK3 PMEPA1 PMVK PRELID1 PRMT1 PRR7 PRSS2 PSME1 PTGES2 PTX3 RAB34 RACK1 RELB REPIN1
RFC2 RHOF RPL10 RPL12 RPL13 RPL13A RPL18 RPL18A RPL23AP42 RPL28 RPL29 RPL35 RPL37A RPL7A RPLP0 RPLP1 RPLP2 RPS11 RPS2 RPS3 RPS5 RPS9 RPSA RTKN SAA1
SAA2 SCARF1 SDC4 SERPINA1 SESN2 SFXN4 SH2D3A SHB SHMT2 SLC12A7 SLC25A3 SLC25A6 SLC6A9 SMAGP SMPD2 SNX17 SREBF1 SRM SSNA1 ST3GAL4 STX10 TADA3 TAGLN2 TCTA TGM2
THEM6 THOP1 TIMM10 TIMM8B TIMP1 TMEM179B TNF TNFAIP2 TNIP1 TOR3A TP53 TPI1 TRAF1 TRAP1 TRIR TRMT112 UBE2C UCP2 UNC93B1 VDR VPS25 VPS51 YARS1 ZC3H12A ZNF428

Down-regulated or lower (250):
EXOC5, TPR, UBR2, GOLGB1, USO1, NCKAP1, CPAP, ZNF106, TAF13, MATN2, DLGAP5, GALNT5, SMC4, GALNT3, RDX, CLDND1, UBA6, UAP1, PPP1CB, PRR14L, CASP4, CSE1L, HSPH1, HBS1L, NPAT,
DNHD1, RND3, TM9SF3, FRYL, HIPK2, PLCXD1, SMC2, HNRNPH2, MMP1, BLOC1S6, DSP, GOLGA8B, TAX1BP1, ADAM10, CEBPZ, BIRC2, ARHGAP29, ADAM9, MAP7D3, ICE1, USP1, FKBP14, GNAI3, ERCC6, ITGB1,
HECTD1, MED1, STC1, MAOA, GNL2, TMEM123, IFI16, COL17A1, CALD1, CUL2, EGR1, SLF2, TTC3, SYNE2, CMPK1, DLG1, MASTL, HSP90B1, SNX6, ADAMTS6, AHCTF1, NIPBL, CEP170, PLOD2, DENND4A,
NOL8, NAE1, SMC3, DNAJC10, SEC62, BZW1, ALMS1, DDAH1, USP24, EIF2A, FANCI, SBDS, PUM3, POLR2B, ARFGEF1, SCG5, DDX50, HSPA1B, TIMM17A, CDC50A, C6orf62, PANK3, ASPH, FRMD6, TASOR,
LMAN1, NIN, SETD2, CCDC82, PEAK1, CENPF, RBM39, COPB1, RAD17, EIF5B, DNTTIP2, PTPN12, WDHD1, CLIP1, RNF6, PHF3, NFAT5, AKT3, TGFBR1, MSH2, SECISBP2L, KTN1, USP16, CLK1, LUC7L3,
ATM, PTPN11, TSC22D2, RALA, MAP4K5, AHNAK, EIF3A, THOC1, MTREX, PCM1, DST, HERC2P2, IDI1, DIAPH3, SETX, USP9X, ATAD2, SRSF11, U2SURP, ENAH, LGALS8, RAB18, NAV3, AP000769.1, SMARCA5,
SSB, ZNF160, PGM2, MAMDC2, YME1L1, SAT1, ZNF83, ANKRD1, RPS6KB1, ZNF761, USP34, CDC5L, SBNO1, USP47, ZNF841, SCFD1, SCAF11, TACC1, CDC42BPA, CKAP2L, ZC3H13, CAND1, MBOAT2, N4BP2L2, SRPK1,
UACA, ZNF121, CT62, BOD1L1, SETD7, UBE2V2, NKTR, BAZ1A, AOX1, TRIP12, LOX, FSTL1, COG5, SKIC3, PLS3, SOS2, AC013461.1, BNIP2, ARHGAP21, LCOR, MAP1B, ZC3H11A, CAPZA1, TFRC, RAI14,
MAD2L1, NCAPG, TOP2A, VIRMA, ARHGAP11A, AIMP1, PLEKHA7, DNAJB9, TMEM263, RAP1B, BIRC3, JKAMP, TAF1D, ARHGEF12, CBX5, PPM1K, NOP58, MGA, HSPA1A, PGM3, OPA1, HERC1, ASNSD1, SPCS3, ZFC3H1,
LRPPRC, MMP3, CLSPN, FXR1, DNM1L, HSPA5, KIF5B, METAP2, CUL4B, SMURF2, NAA15, KNTC1, DEK, ANLN, PAPOLA, HSPA6, TRMT10C, NUCB2, UBXN7, RABGGTB, PRPF40A, SLTM, GPBP1, UGP2, ATP6V1C1
